Gene list: MGS1467 Murine skel muscle 10mpkg prednisolone v WT E-MTAB-1765
Species: Mus musculus
Database: Enrichr library SysMyo Muscle Gene Sets
Study: E-MTAB-1765
Set type: genes differentially expressed in disease samples or models against controls
Resource: http://sys-myo.rhcloud.com/

Up-regulated or higher (144):
- Traf3ip2 (TRAF3 interacting protein 2)
- Rps20 (ribosomal protein S20)
- Plet1os (placenta expressed transcript 1, opposite strand)
- Impdh2-ps (inosine monophosphate dehydrogenase 2, pseudogene)
- Tpx2 (TPX2, microtubule-associated)
- Aimp2 (aminoacyl tRNA synthetase complex-interacting multifunctional protein 2)
- Rpl5 (ribosomal protein L5)
- H2az2 (H2A.Z histone variant 2)
- Tnfaip3 (tumor necrosis factor, alpha-induced protein 3)
- Zfp719 (zinc finger protein 719)
- Bex1 (brain expressed X-linked 1)
- Gm9794 (predicted pseudogene 9794)
- Rhpn2 (rhophilin, Rho GTPase binding protein 2)
- Cavin4 (caveolae associated 4)
- Stt3b (STT3, subunit of the oligosaccharyltransferase complex, homolog B (S. cerevisiae))
- Pdzrn3 (PDZ domain containing RING finger 3)
- Trappc4 (trafficking protein particle complex 4)
- Deptor (DEP domain containing MTOR-interacting protein)
- Rarb (retinoic acid receptor, beta)
- Vtn (vitronectin)
- Zcchc24 (zinc finger, CCHC domain containing 24)
- Lrg1 (leucine-rich alpha-2-glycoprotein 1)
- Syf2 (SYF2 homolog, RNA splicing factor (S. cerevisiae))
- Gpd2 (glycerol phosphate dehydrogenase 2, mitochondrial)
- Luc7l3 (LUC7-like 3 (S. cerevisiae))
- Slc30a1 (solute carrier family 30 (zinc transporter), member 1)
- Stard3 (StAR related lipid transfer domain containing 3)
- Hlf (HLF transcription factor, PAR bZIP family)
- Amy1 (amylase 1, salivary)
- Osbpl3 (oxysterol binding protein-like 3)
- Lyar (Ly1 antibody reactive clone)
- Smpdl3a (sphingomyelin phosphodiesterase, acid-like 3A)
- Lmbr1 (limb region 1)
- Mcfd2 (multiple coagulation factor deficiency 2)
- Tubb5 (tubulin, beta 5 class I)
- Gprc5b (G protein-coupled receptor, family C, group 5, member B)
- Ctnnbl1 (catenin, beta like 1)
- Nfatc1 (nuclear factor of activated T cells, cytoplasmic, calcineurin dependent 1)
- Klk1b26 (kallikrein 1-related petidase b26)
- Tdrp (testis development related protein)
- Limd2 (LIM domain containing 2)
- Zmym1 (zinc finger, MYM domain containing 1)
- Rpl15 (ribosomal protein L15)
- Cdkn1b (cyclin dependent kinase inhibitor 1B)
- Mthfd1l (methylenetetrahydrofolate dehydrogenase (NADP+ dependent) 1-like)
- Sfxn3 (sideroflexin 3)
- Pex12 (peroxisomal biogenesis factor 12)
- Lcn2 (lipocalin 2)
- 6230400D17Rik (RIKEN cDNA 6230400D17 gene)
- Scn3b (sodium channel, voltage-gated, type III, beta)
- Dleu2 (deleted in lymphocytic leukemia, 2)
- Xpo1 (exportin 1)
- Orm1 (orosomucoid 1)
- Tnfaip2 (tumor necrosis factor, alpha-induced protein 2)
- Pfkfb3 (6-phosphofructo-2-kinase/fructose-2,6-biphosphatase 3)
- Nrip1 (nuclear receptor interacting protein 1)
- Abcc1 (ATP-binding cassette, sub-family C member 1)
- Nipa1 (non imprinted in Prader-Willi/Angelman syndrome 1 homolog (human))
- Bmpr1a (bone morphogenetic protein receptor, type 1A)
- Serpinb6a (serine (or cysteine) peptidase inhibitor, clade B, member 6a)
- Yaf2 (YY1 associated factor 2)
- Il33 (interleukin 33)
- Gnmt (glycine N-methyltransferase)
- Tnfrsf19 (tumor necrosis factor receptor superfamily, member 19)
- Polr1c (polymerase (RNA) I polypeptide C)
- Tmco4 (transmembrane and coiled-coil domains 4)
- Tspan4 (tetraspanin 4)
- 2810408I11Rik (RIKEN cDNA 2810408I11 gene)
- 9330159F19Rik (RIKEN cDNA 9330159F19 gene)
- Cry2 (cryptochrome circadian regulator 2)
- Crip1 (cysteine-rich protein 1)
- Hamp2 (hepcidin antimicrobial peptide 2)
- Ankrd12 (ankyrin repeat domain 12)
- Akr1a1 (aldo-keto reductase family 1, member A1)
- Fam76a (family with sequence similarity 76, member A)
- Pdcd4 (programmed cell death 4)
- Dtna (dystrobrevin alpha)
- Pnmt (phenylethanolamine-N-methyltransferase)
- Nek7 (NIMA (never in mitosis gene a)-related expressed kinase 7)
- Zfp958 (zinc finger protein 958)
- Mogs (mannosyl-oligosaccharide glucosidase)
- Oard1 (O-acyl-ADP-ribose deacylase 1)
- Tmem38b (transmembrane protein 38B)
- Spata24 (spermatogenesis associated 24)
- Plekha8 (pleckstrin homology domain containing A8)
- 2310030G06Rik (RIKEN cDNA 2310030G06 gene)
- Egf (epidermal growth factor)
- Lrp4 (low density lipoprotein receptor-related protein 4)
- 2610008E11Rik (RIKEN cDNA 2610008E11 gene)
- Tceal7 (transcription elongation factor A (SII)-like 7)
- Smyd4 (SET and MYND domain containing 4)
- 6330403L08Rik (RIKEN cDNA 6330403L08 gene)
- Lig1 (ligase I, DNA, ATP-dependent)
- Tmem100 (transmembrane protein 100)
- Jade1 (jade family PHD finger 1)
- Nedd4 (neural precursor cell expressed, developmentally down-regulated 4)
- Spata6l (spermatogenesis associated 6 like)
- Lin9 (lin-9 DREAM MuvB core complex component)
- Apoh (apolipoprotein H)
- Arhgap6 (Rho GTPase activating protein 6)
- Srebf1 (sterol regulatory element binding transcription factor 1)
- Dusp14 (dual specificity phosphatase 14)
- A430046D13Rik (Riken cDNA A430046D13 gene)
- Orm3 (orosomucoid 3)
- AA474331
- B230354K17Rik (RIKEN cDNA B230354K17 gene)
- Riiad1 (regulatory subunit of type II PKA R-subunit (RIIa) domain containing 1)
- Hmgn5 (high-mobility group nucleosome binding domain 5)
- Ints4 (integrator complex subunit 4)
- Cbfb (core binding factor beta)
- 2810002D19Rik (RIKEN cDNA 2810002D19 gene)
- Ephx1 (epoxide hydrolase 1, microsomal)
- Zfp825 (zinc finger protein 825)
- Zfp386 (zinc finger protein 386 (Kruppel-like))
- Rasd2 (RASD family, member 2)
- Bbs10 (Bardet-Biedl syndrome 10)
- Tceal1 (transcription elongation factor A (SII)-like 1)
- Pxmp2 (peroxisomal membrane protein 2)
- Arl5a (ADP-ribosylation factor-like 5A)
- Abcb1b (ATP-binding cassette, sub-family B member 1B)
- Rpl4 (ribosomal protein L4)
- Ecscr (endothelial cell surface expressed chemotaxis and apoptosis regulator)
- Polr1has (RNA polymerase I subunit H, antisense)
- Aldh1a1 (aldehyde dehydrogenase family 1, subfamily A1)
- Ccdc50 (coiled-coil domain containing 50)
- Slc8a3 (solute carrier family 8 (sodium/calcium exchanger), member 3)
- Sln (sarcolipin)
- Rpia (ribose 5-phosphate isomerase A)
- Irgm1 (immunity-related GTPase family M member 1)
- Art5 (ADP-ribosyltransferase 5)
- Ppat (phosphoribosyl pyrophosphate amidotransferase)
- Eef1akmt1 (EEF1A alpha lysine methyltransferase 1)
- Bcdin3d (BCDIN3 domain containing)
- Mllt3 (myeloid/lymphoid or mixed-lineage leukemia; translocated to, 3)
- Stk26 (serine/threonine kinase 26)
- Lsm3 (LSM3 homolog, U6 small nuclear RNA and mRNA degradation associated)
- Tada2a (transcriptional adaptor 2A)
- Cdkal1 (CDK5 regulatory subunit associated protein 1-like 1)
- Ccnyl1 (cyclin Y-like 1)
- Mpi (mannose phosphate isomerase)
- Gnptab (N-acetylglucosamine-1-phosphate transferase, alpha and beta subunits)
- Ddx52 (DExD box helicase 52)
- 1110019D14Rik (RIKEN cDNA 1110019D14 gene)
- Irs1 (insulin receptor substrate 1)
